Organism: Homo sapiens
Source: Harmonizome dataset Tahoe Therapeutics Tahoe 100M Perturbation Atlas
Set type: drug perturbation
Association: gene-drug perturbation associations by differential expression of gene following drug perturbation
Measurement: gene expression by RNA-seq

Increased expression (100):
SEMA3A, NLGN1, PDE4D, MMP12, YAP1, DST, ROBO2, IMMP2L, DCBLD2, PDGFC, BIRC3, CCN2, ITGB1, EIF4G2, MTAP, AHNAK, HSP90AB1, LRRTM4, VMP1, TENM3, OLR1, ANKS1B, WWOX, ERBB4, SEMA3C,
TMEM41B, NEBL, ANKRD12, EDARADD, RRM2, UAP1, CRIM1, CELF2, RABGAP1L, TPM3, NHSL1, CCSER1, SERPINB2, TBC1D5, ERC1, HUWE1, LPP, USP34, TAS2R14, SMC4, JMJD1C, ZBTB20, RIMS2, HIVEP2, IPO7,
NEGR1, RTN4, HSPA8, CANX, HNRNPA2B1, CTNNA1, SPATS2, ATP11A, EEF1A1, NRXN3, PCDH7, SMURF2, RAD51B, PTPRZ1, PCDH9, POLR2A, ADGRG6, EXOC4, XPO1, PCLO, EXOC6B, EPHA6, ASPH, AKT3, ITGA2,
FHIT, SMYD3, CLTC, PRELID2, BCHE, EIF4A2, BABAM2, RNF213, FAT1, ERBIN, ITGBL1, SPTBN1, SLC38A2, MAP1B, XPOT, DYNC1H1, NPC1, RERE, LRMDA, IL6ST, SCD, UBR4, MARCHF4, PHLDA1, NR5A2

Decreased expression (100):
TMSB10, FTL, AREG, PTMA, RPL35A, RPS3, RPS6, MYL12B, RPS19, RPL23, TPT1, VIM, RPLP1, RPS8, RPLP2, HSPA5, S100A6, HSPB1, RPL31, RPS27A, RPL37A, RPL34, RPS13, RPL36, RPL12,
SLC38A1, RPS29, RPS24, MDM2, S100A10, RPS23, RPL19, RPL8, RPL38, RPS14, RPL11, RPL37, MYL12A, EEF1G, NACA, HNRNPU, NME2, RPL9, CALM2, RPS15, RPS16, RPL26, CNRIP1, GNAS, RPS25,
WDR43, EIF5B, RPL27A, CCT4, ARL6IP1, EDN1, RPS5, RPLP0, RPS10, RPL36A, TOMM20, TRMT112, RSL1D1, SF3B2, NR2F1, RPL13A, RPS12, RPS20, NOP58, PFN1, HMGA1, RBM39, TAF1D, RPS17, RPL28,
RPS11, ATP5F1B, KRR1, ZC3H15, EIF1, LRRC23, SLC25A36, RAB2A, ARID4B, RPL7A, S100A11, PA2G4, KHDRBS1, GPBP1, RSL24D1, GCG, VDAC1, PARK7, RPL5, PNISR, RPL35, NEMF, HNRNPH1, S100A9, RPS21

Gene list: Lonafarnib_A-427
Lonafarnib perturbation in A-427 cell line (Tahoe Therapeutics)
